Segregates X-Linked Intellectual Disability GSE74263 1
Homo sapiens, Enrichr library RNAseq Automatic GEO Signatures Human

Study: GSE74263
Set type: genes differentially expressed between conditions of a GEO RNA-seq study

Up-regulated or higher (250):
HSPA1A PCDH18 NPNT PGF ZNF789 PPARGC1B PLPP3 TIE1 EXOC6B TUBGCP5 ENOX1 TRAPPC4 RSU1 PERP TECPR2 HSPA1B BRIP1 ZNF514 EPM2AIP1 SFXN2 TMEM106C UBAP1L GPR180 FSTL3 TDRKH
RP4-816N1.8 MAVS ARL10 DQX1 PRICKLE2 PON2 CFAP20DC ZNF302 UTP20 KCP CAD CPNE2 ICMT ZNF594 RDH5 HSPA8 GBE1 IPO5P1 MT-ND4 MT-ND4L RTEL1 RABL2B IFT27 WDR31 PRKDC
NPL DNAH11 IGSF9B WASH5P DDR2 AMT IFT54 SCRIB KLHL13 XRCC2 ERLIN2 PSTPIP2 YJEFN3 NR2F2 ZFYVE9 FBF1 IFT70A RP11-467J12.4 TUBG1 FERMT1 CDRT15P1 TTC28 TVP23A C22orf46P GMPPB
UACA CABLES2 CMBL LY75-CD302 WDR90 REC8 TONSL PPP4R1 RP11-7F17.1 CRLF2 UBXN11 SESN3 JRK GDAP1 NUDT18 KIFBP NOMO3 PLOD2 FABP5P7 MYO19 ARHGEF3 FO538757.2 DRAM1 CTC-281F24.5 PSMD1
ZNF219 ATAD3B LRP6 RC3H2 CBX6 PDCD11 MGAT4A BCAT1 PDE10A DPY19L2P2 ADARB2 TRIM45 NEURL4 USP17L9P RBM19 VDR ZBTB47 ADPRHL1 HSPH1 CLDN16 MTOR SORD2P TRAF1 CAVIN3 IVL
PCDHGA12 LIF IQCH CICP27 LARP4 PCDHGB3 AFAP1L2 SH3PXD2B FXYD6 SLC35F3 PSD3 MOXD1 ZBTB6 ABCD3 ARHGEF11 IDE FLNA RTL3 SGCB FSD1 POLR3B SYNPO2L XYLT1 EIF4G1 GAMT
DPY19L2P1 PPP1R3E TGFBR3 CEND1 TSPYL4 CAMK1 USP37 DNAJC12 TAF9B GNG12 WFS1 LMLN ABCA12 CIBAR1 HNRNPLL AC096949.1 FBN1 E2F7 KIF7 MDM2 FOXRED1 COQ4 FANCA ZNF883 RRM2B
CRELD2 SLF2 TANC1 FUS NBEA ZBED8 CCNE2 KCNMA1 TFAP2A LILRA4 ANKRD33B CHTF18 RP4-800G7.2 TRO RTEL1-TNFRSF6B RABL2A DAG1 PAX8 STAG3L3 SLC26A1 SNX18P3 UBD SRI FKBP4 AHR
DGCR8 PIK3CG SAMD1 SKP2 TSPAN5 PLXNA1 TBC1D30 ABCB1 MARCO CDC6 LLGL1 NABP2 KB-226F1.4 AC254944.1 SERPINA1 CCDC85A AHI1 C1orf74 SLC16A10 LYPD6 DEPP1 PTAFR CCL20 CFAP57 PEG10
OTUD7B FRMD5 LYRM7 PCDHGA9 MYH10 SCAND3 LRRC63 PITPNM3 NSFP1 PRKACA CYB5R5 RND3 NMNAT2 FOXA2 ASLP1 SPART ANKRD52 HERC2P4 ZFP37 TIPE3 CPLANE1 CTNND1 PREPL A2M KIAA1549L

Down-regulated or lower (250):
ETS1 GP6 WDTC1 MIDN PKD1P5 TMEM59 SPI1 LRRC25 TMA7 SMIM26 MARCKSL1 EPSTI1 RNF7 LPCAT1 PTPRCAP FEZF2 FOS SYNGR3 GPR65 CCR1 RBCK1 NR1H2 S100A6 EPS8L1 LRRC75A
SNX25 BLVRB HIP1R LDLR NRROS SLC2A3 IGLV2-11 AC141272.1 ADD3 H3-3A OGA KRT18 RNASEK H1-4 OPN3 CUTA NPIPA8 PPP1R2 C16orf54 CNNM4 CNPY3 RNF139 MALT1 PCIF1 IFITM2
TSPO RASA4 COX8A RP13-1032I1.10 RPL36 WDFY1 CTSC RSL24D1 ZBP1 CD55 RGS1 OPTN WNT10A P4HA1 IRF7 CCDC28A YIPF2 COL4A3 SLC50A1 CDKN2D CXCL8 MYL12A S100A4 SUSD3 CBX4
ERP29 KCTD5 RUMY3 RIPOR1 DAZAP2 SAT1 ARL11 UNC93B1 ASPM PPP1R15A LTB GPR35 UBC OGT IL27RA CYSTM1 PLK1 EPS8L2 KDELR1 BTG1 LAPTM4B IL3RA N4BP2L1 EIF1 ANKS6
ZFP36 IGBP1 RPL32P29 IFITM1 CHMP1B UBE2C UBALD2 GGT1 CD52 IGHV3-74 CIRSR TOMM7 AC010970.2 PSAT1 RNF149 EVI2B TNFRSF13C PTTG1 HLA-E NRSN1 CTD-2369P2.12 CENPE LAPTM4A TMSB4X RNASET2
PVRIG CEP152 MAGED2 CD48 PPDPF HNRNPC LY9 RP11-572P18.1 TMEM167B TMUB1 PLCH2 CSRNP1 DUSP1 DDX3Y NFATC1 TRIB1 DECR1 EGR1 HSD17B11 PTPRN2 GPSM3 SLC44A2 MAP1LC3B BIRC5 CDC25B
MKNK2 CCNB2 CRACR2B PIM3 CHAC1 MKRN1 TXNDC12 IGLV3-10 RGS2 JUND DOCK6 SNX11 B3GNT2 SARAF MAP4K2 TNFSF12-TNFSF13 BIK SLAMF6 PRR11 RGS19 JCHAIN ZC3H12A CD37 SCIMP SH2D3C
RP11-958N24.2 GPCPD1 LTBP4 ANXA2 OTUD1 KLF6 ZNF277 UBXN6 COX5A RP11-330H6.5 FOSB CD53 ZNF394 AP3S1 LIMD2 MAFF DHPS NCR3 ICAM2 RAC2 ARRDC2 HLA-A RNF44 RPS9 RASA4B
TENT5C PICALM PLP2 RELB GATA3 ZHX2 ARHGAP9 MLLT3 SCAND1 KLF9 RASGRP2 KCNK6 ORAI1 TMSB10 ISYNA1 STK24 LIAT1 PER1 TTC17 KLF11 ISG15 MKRN2 IGHV2-5 SYNGR2 PIM1
COL5A1 MRPL54 IMPA2 ANGPTL2 ZNF263 CKS1B SELENOF RHOB RELA CD79B SSR2 TESK2 SH2D3A ATF4 STK40 IER2 SYF2 HCST HIGD2A HLA-DQB1 RETREG3 TNFRSF13B COMMD7 SRSF5 CALCOCO2
